Gene list: ARID2
Species: Homo sapiens
Database: Harmonizome dataset LINCS L1000 CMAP CRISPR Knockout Consensus Signatures
Description: AT rich interactive domain 2 (ARID, RFX-like). ARID2 is a subunit of the PBAF chromatin-remodeling complex (see BAF180; MIM 606083), which facilitates ligand-dependent transcriptional activation by nuclear receptors (Yan et al., 2005 [PubMed 15985610]).[supplied by OMIM, Mar 2008] (NCBI Entrez Gene Database, 196528)
Link: https://ncbi.nlm.nih.gov/gene/196528
Set type: gene perturbation
Association: gene-gene associations by differential expression of gene A following perturbation of gene B
Measurement: gene expression by L1000 assay

Increased expression (250):
TCTA, ADO, PLAT, SNAI2, DUSP5, CHST2, RPS4Y1, MAF, OLFML2A, TSPAN7, KDM5D, FN1, EIF1AY, PLAU, TMEM158, TIMP3, TRIB2, PTGS2, FBLN1, CREB3L2, TGM2, PHLDA2, JAG1, KRT15, TM4SF1,
NID2, PTN, TGFBI, RGCC, EGR2, TBX3, SERPINA1, EPB41L3, COL6A3, SFRP1, EMP1, CDC42EP3, NID1, RELB, NEAT1, PTGER4, GPX2, RNF19B, XPO7, COL5A2, DYNLL1, GABRP, FRZB, AKR1B1, GADD45A,
IGFBP5, NOTCH1, PMP22, CXCL13, SLAMF7, KRT17, SIK1, SERPINF1, COL14A1, DNAJA3, SLC7A1, MID1, GBP1, RTN2, PDZRN3, PDGFRB, A2M, AKT3, PIK3CA, MXRA5, IGFBP6, CHIC2, FSCN1, G6PD, SPATS2L,
GEM, SLC2A1, ZNF512B, PLA2G7, VCAM1, PLXNA1, ACO2, LIF, NES, FMOD, COL16A1, C3, KIAA0930, GSDME, GCLC, SLC16A1, GJA1, TGFBR3, CCDC86, MITF, IL1RN, CADM1, MAGEA3, MED22, HSPA2,
LHFPL6, CTSL, OGT, SELENBP1, SLC3A2, IGF1, TUBB2A, SORBS2, PDE4DIP, MUC5B, GRAMD4, MMP7, XCL1, TLK2, WFDC1, MMP1, LAMA4, XAF1, GZMA, KRT6B, NCAM1, ADARB1, VSNL1, PFN2, SETBP1,
SAT1, CMAHP, EFNB2, ADGRF5, AVIL, LAMB1, PLPP1, LEF1, P3H2, FABP5, ZEB2, SPON2, SCPEP1, LXN, CCL4, PTK2B, COL7A1, EHD2, HPGD, PLXND1, CKM, COLEC12, CHAC1, BMP4, CAVIN3,
IER5, PLS3, DDX3Y, TMEM176B, RAI14, SOX9, FLT1, KLF4, INHBB, PTPN7, AKR1B10, MFHAS1, CD38, LIPG, LGALS3BP, KRT6A, CHGB, KRT14, COL15A1, HS2ST1, TNFAIP6, SUSD6, GPNMB, ADCY7, SLC20A1,
PRR5, TIMM17B, KCNS3, SLC25A4, HK2, LAMC1, PGF, CXCL1, NDNF, BGN, CXCL3, DKK1, RUNX3, MSMB, GSN, NPY1R, SPATA20, RNASE1, HIC2, IDO1, TLE4, NAA15, H1-2, MICAL2, PTGER2,
LAMB3, OBSL1, PARP12, CD248, TNFRSF21, MICAL3, MARCHF3, GIMAP6, PPP1R15A, CNN3, FRY, MBNL2, PKP1, DHCR24, DNAJB2, NR4A2, MAP4K5, RASL12, LGALS2, PRPS2, MKNK1, COL4A5, SFRP4, ALDH1A2, SLC7A5,
MED13, NT5E, ITGB2, HEPH, INHBA, CDC20, PRAME, SLC39A14, HBEGF, IGFBP4, LGR5, WSB2, ADD2, ZCCHC8, FABP4, IRS1, GOLIM4, PIR, CX3CR1, FXYD3, RHOBTB3, FKBP1B, COL5A1, PDGFRL, FNDC3B

Decreased expression (250):
WASHC4, HSPB1, ANXA3, TIMM22, SORL1, SSBP2, EMX2, NPTX2, HACD3, SLC1A1, STXBP2, SPRED2, GUK1, UGP2, MAP7, BLNK, CNPY3, MT1X, ESR1, CD52, VNN1, CLU, RFC2, ADD3, CRIP1,
CCNG1, NNMT, ETNPPL, SLC12A2, MT1F, MS4A3, CYBA, CHEK1, ALDH2, H2AZ2, MT1M, IRX5, WFDC2, MT1H, FKBP5, GRB14, RPS14P3, BAALC, DNTT, FOLR1, POLR2D, EVI2A, TXNIP, STAT3, SPC25,
PPP1R3C, GCA, SHTN1, MT1HL1, SLC35A3, HEBP2, ERBB4, ARMCX2, TPM4, AURKB, HAL, F2RL1, PLIN3, TCEAL2, TFDP2, MECOM, RAG1, SERF2, RAB25, GCHFR, ATP5MG, ATP5MC2, GALNT6, CXCL12, HBB,
MYBL2, LILRA2, SC5D, MYB, CD164, EPCAM, DAZAP2, ERGIC3, ZNF423, ITGAE, FOXG1, MYCN, RPA3, ZNF91, PECR, MGAM, RHOB, OSBPL8, GRAMD1C, TRAM1, RSL1D1, PERP, RAD54B, S100P, BST2,
GABRB1, CCNC, BID, BCAT1, GFUS, CRP, AZIN1, CRK, DHTKD1, EEF1D, POLR2I, SCGB2A2, ALDOB, FCER1A, IFITM2, NAT1, SELENOW, EPB41L4B, SYBU, AOX1, GPSM2, DCPH1, GINS2, TMT1A, CCNE2,
THBS4, RMND1, LEFTY1, CST3, OAZ1, SCGB1D2, PRKACB, DSTN, CDC42, SLC3A1, MNAT1, GNAQ, SCGB2A1, THEMIS2, SIGIRR, ZNF165, FBXO11, SLC38A1, SNRPG, MT1G, E2F8, CLC, YIPF5, IQGAP2, BSPRY,
PUM2, UCP2, SRP9, CLDN3, EIF5A, MGLL, ELANE, SKAP2, PDZD2, TMBIM6, ARHGAP29, AQP9, FAM107A, RAB11FIP1, ZSCAN31, GPR37, F3, NSA2, ASCL1, VAMP8, HMGCS2, HYOU1, HAMP, COX7A2L, ERBB3,
LEPR, MOCS2, GLTP, ENY2, MLF1, ZSCAN16, ATP5F1E, LSM3, LCN2, OSMR, XRCC5, MT1E, CYP2E1, FTO, RETREG1, MT2A, LAGE3, CALML5, MPO, DOK5, GFRA1, IFITM1, IER3IP1, FGFR1, ORC4,
PTGES3, RAB4A, CARMIL1, MYO5C, CCN6, WBP1L, RAD51, TAGLN2, UBE2E3, MSLN, SELENOT, SHMT1, ITM2C, FBXO5, GPX3, CGRRF1, PAX6, CENPN, DHDDS, C3orf52, DLST, PSMC3IP, BMP7, GNPTAB, NPC2,
PCNP, IL6ST, PRPF40A, POLR2L, PHACTR4, PSMD5, EDN3, YME1L1, ZHX2, PEX3, LIN28A, TRIM9, QPRT, DSCC1, MAT2B, GNAI2, MED6, ZNF93, MRPS16, GSTO1, MED28, PCK1, DLGAP5, CORO1C, BRINP3
